Gene list: BCL2-inhibitor
Species: Homo sapiens
Database: Enrichr library LINCS L1000 Chem Pert Consensus Sigs
Set type: genes differentially expressed after treatment with a drug or compound
Resource: https://maayanlab.cloud/sigcom-lincs/#/Download

Up-regulated or higher (241):
EMC3, AKR1C1, GSR, HERPUD1, CEBPG, CHI3L1, CLGN, CXCL8, UGDH, SLAMF7, MYBL1, CTSL, HSPH1, AKR1B10, CXCL5, ASNS, PLA2G2A, RND3, PF4, PRKAR2B, FABP4, STC2, SLC7A1, SDC1, ATP1A2,
PLXNC1, ALOX5, KLHL21, GCLM, PSAP, KRT13, IFRD1, CD163, CDCP1, EIF3B, HMGA1, MFSD1, ANXA1, MZB1, ZNF423, AKAP12, BAG3, SLC7A11, S100A12, ABCC1, CEBPB, XPOT, CDO1, DUSP5, ECPAS,
NFKB2, FCER1G, TYROBP, HMOX1, PSAT1, PERP, SERPIND1, GSAP, PLAAT1, MFAP3L, MXI1, HMGCS1, TXNRD1, G0S2, CYP1B1, SERPINB9, SORBS1, POU2AF1, EGFL6, LXN, THAP11, ODC1, FABP5, JCHAIN, SCUBE2,
ADIPOQ, KYNU, TENT5C, CLU, NRIP1, STIMATE, HSPA6, HSPA2, SOD2, MAFB, EMP3, TUBB2A, CD93, FZD10, COL6A2, EIF1AY, PLBD1, ST6GAL1, PLK2, KCNJ2, ISCA1, UCHL1, NRN1, AADAC, ABHD4,
AIM2, SHOX2, TBC1D9, HSPA13, CDC34, PIEZO1, FIS1, CRABP2, TMEM147, IGF2BP3, NETO2, FOXD1, PYCR1, GPM6B, FCGR2C, GNPTAB, MAP4K4, ALDH3A1, FCGR2B, KHNYN, SLC30A1, ADH1B, SLC48A1, S100A9, NAMPT,
ADNP2, S100A8, MAGEA4, SLC39A8, TRIB3, DBN1, FCN1, IER5, SRGN, LYPD3, MTHFD2, MS4A4A, IRS2, CFD, TAC1, FOXF2, PDZD8, CHST15, CRISP3, HNRNPAB, CYBB, POLR3E, SLC16A1, DEFB1, STEAP1,
HBB, APOBEC3A, CHD1, MDK, PGD, KIF2A, HSPA1A, TFPI, CDCA4, PIR, TMEM158, SQSTM1, MNDA, CD40, SERINC5, TALDO1, FCGR3B, TGFBI, PPL, QPCT, SLC16A6, LEF1, RAP2B, NELL2, ELANE,
HAUS2, ME1, GRIA2, SAR1A, OSER1, C5AR1, BID, BTG3, ZBTB20, NQO2, HTATIP2, CXADR, POLR2I, TNFRSF17, HP, ZNF394, GPATCH8, HSPA9, NCF2, SOWAHC, ZNF12, ITGAM, RRM2, BLVRB, CYB5R2,
DHDDS, NPTX2, HSPB8, PRDX2, ASAP2, PTP4A1, FCGR2A, GCLC, LCK, RAB5IF, RTN1, RPS4Y1, RCN1, FGF13, CUX1, PDGFRL, HBD, ABL1, CCDC86, MOCOS, KANK1, PSMB9, TAP1, GALNT12, CDKN1A,
FKBP11, AKR1C2, SERPINA1, TFPI2, STK10, PLEK, FGR, KCMF1, TFR2, HSPA8, FGL2, FGG, PON2, DNAJB1, ZNF721, ADGRG2

Down-regulated or lower (245):
ABAT, ACADM, ACOX2, ACTA2, ADAM28, AGR2, AGT, AIP, AKR7A3, ALCAM, ALDH6A1, AMIGO2, ANXA4, AOC1, APOD, AREG, ARMCX2, ARSJ, ASCL1, ATP11B, ATP6V1H, B4GAT1, BBOX1, BCAM, BDH2,
BGN, BST2, BTNL8, C7, CA9, CADM1, CALB1, CALD1, CALR, CAPG, CAPN3, CCN1, CCNB1IP1, CD2, CDC123, CDC25B, CDC42EP3, CDH11, CDH2, CEACAM6, CEP57, CHGB, CKB, CNPY3, COG2,
COL1A2, COL3A1, COL5A1, COL5A2, COLEC11, COMMD8, COMP, COX16, CPED1, CREB3L1, CRIP2, CTSC, DCXR, DDHD2, DIRAS3, DKK1, DKK3, DLK1, DMD, DPYSL3, DUOX2, DYRK4, EFEMP1, EFHD1, EGR2,
ENC1, ENO3, ENPP2, EPCAM, EPHA3, EPS8L2, ERBB4, ETNPPL, FAM162A, FBLN5, FBXO11, FILIP1L, FKBP10, FLRT3, FOLR1, GADD45G, GALNT6, GASK1B, GATA4, GATA6, GFAP, GGT1, GMDS, GSTA1, GSTM3,
HAUS4, HEPH, HNMT, HOPX, HS3ST1, ICA1, IFI27, IFIT1, IGFBP2, IGFBP4, IGFBP5, IGSF3, IL1A, IL33, INHBA, INSL3, ISG15, ITGAE, JAM2, KCNN4, KIT, KLK11, KRT7, LAGE3, LAMP5,
LBH, LGALS3BP, LGALS4, LIMA1, LIPG, LRRC17, LRRN3, LSM1, LUM, MAGED2, MAMLD1, MEIS1, MGP, MNAT1, MRPL48, MSMB, MUC1, MXRA5, MXRA7, MYBPC1, MYL1, MYL12B, MYL9, MYRF, NAT1,
NDRG1, NFKBIA, NPY, NR2F2, NRP1, NUP85, OXA1L, OXTR, P2RX5, PALLD, PAN2, PBX1, PCLAF, PCP4, PEBP1, PEG3, PHYH, PKM, PLEKHB1, PLEKHJ1, PLS3, PLTP, PNMA2, PODXL, POSTN,
PPA1, PRSS21, PTGDS, PTGIS, RAB40B, RALGDS, RAMP1, RBM47, RBP1, RFTN1, RGS13, RGS16, RGS4, RTN2, SCGB2A2, SCNN1A, SCRG1, SDC2, SDC4, SELENOW, SERPINF1, SFTPB, SLC15A2, SLC2A5, SLC3A1,
SLC44A4, SLIT3, SOX9, SPARC, SPINK2, SREBF1, SSX2IP, STAR, STXBP2, SULF1, SV2A, TAGLN, TCAF1, TCF21, TCTN2, TESC, TFF1, TFF2, TFF3, TGFBR2, THBS1, THBS2, THY1, TIMM9, TIMP3,
TIPRL, TKTL1, TLR4, TMEM14A, TMEM242, TNNT1, TOP2A, TOX, TSPAN1, TSPAN12, TSPAN8, TYMS, VIL1, VNN1, VPS72, WFDC1, WT1, ZBED2, ZMIZ1, ZNF552
